Organism: Homo sapiens
Source: Harmonizome dataset CMAP Signatures of Differentially Expressed Genes for Small Molecules
Set type: small molecule perturbation
Association: gene-small molecule associations by differential expression of gene following small molecule perturbation
Measurement: gene expression by microarray

Increased expression (100):
- ABL2 (ABL proto-oncogene 2, non-receptor tyrosine kinase)
- ACACA (acetyl-CoA carboxylase alpha)
- AKAP17A (A-kinase anchoring protein 17A)
- AMACR (alpha-methylacyl-CoA racemase)
- ASB7 (ankyrin repeat and SOCS box containing 7)
- ATF3 (activating transcription factor 3)
- BCL2L11 (BCL2 like 11)
- BMP8A (bone morphogenetic protein 8a)
- CASP5 (caspase 5)
- CASS4 (Cas scaffold protein family member 4)
- CCDC88C (coiled-coil and HOOK domain protein 88C)
- CD6 (CD6 molecule)
- CDH10 (cadherin 10)
- CDKN1A (cyclin dependent kinase inhibitor 1A)
- CNOT4 (CCR4-NOT transcription complex subunit 4)
- COL10A1 (collagen type X alpha 1 chain)
- COL1A1 (collagen type I alpha 1 chain)
- COMP (cartilage oligomeric matrix protein)
- CRISP2 (cysteine rich secretory protein 2)
- CSNK1G1 (casein kinase 1 gamma 1)
- CYP1A1 (cytochrome P450 family 1 subfamily A member 1)
- CYP1B1 (cytochrome P450 family 1 subfamily B member 1)
- DDIT4 (DNA damage inducible transcript 4)
- DICER1 (dicer 1, ribonuclease III)
- DIDO1 (death inducer-obliterator 1)
- EDRF1 (erythroid differentiation regulatory factor 1)
- EPHB3 (EPH receptor B3)
- FAS (Fas cell surface death receptor)
- FOSL1 (FOS like 1, AP-1 transcription factor subunit)
- FOSL2 (FOS like 2, AP-1 transcription factor subunit)
- FUT7 (fucosyltransferase 7)
- GADD45A (growth arrest and DNA damage inducible alpha)
- GPATCH2L (G-patch domain containing 2 like)
- GPR107 (G protein-coupled receptor 107)
- GPR87 (G protein-coupled receptor 87)
- GSK3A (glycogen synthase kinase 3 alpha)
- GTF3C4 (general transcription factor IIIC subunit 4)
- HLA-DPA1 (major histocompatibility complex, class II, DP alpha 1)
- HRG (histidine rich glycoprotein)
- IFNA14 (interferon alpha 14)
- IL36RN (interleukin 36 receptor antagonist)
- IP6K2 (inositol hexakisphosphate kinase 2)
- KIAA0087 (KIAA0087 lncRNA)
- KLF3 (KLF transcription factor 3)
- KLHL20 (kelch like family member 20)
- LCOR (ligand dependent nuclear receptor corepressor)
- LIF (LIF interleukin 6 family cytokine)
- LIME1 (Lck interacting transmembrane adaptor 1)
- MDM2 (MDM2 proto-oncogene)
- MOBP (myelin associated oligodendrocyte basic protein)
- MTMR3 (myotubularin related protein 3)
- MTSS2 (MTSS I-BAR domain containing 2)
- MYCN (MYCN proto-oncogene, bHLH transcription factor)
- MYO1B (myosin IB)
- MYOZ1 (myozenin 1)
- NAG18
- NECTIN1 (nectin cell adhesion molecule 1)
- NEUROD1 (neuronal differentiation 1)
- NUP160 (nucleoporin 160)
- OR1G1 (olfactory receptor family 1 subfamily G member 1)
- PADI4 (peptidyl arginine deiminase 4)
- PARD6B (par-6 family cell polarity regulator beta)
- PARP8 (poly(ADP-ribose) polymerase family member 8)
- PBOV1 (prostate and breast cancer overexpressed 1)
- PDE11A (phosphodiesterase 11A)
- PDE4DIP (phosphodiesterase 4D interacting protein)
- PKD1L1-AS1 (PKD1L1 antisense RNA 1)
- PSMB1 (proteasome 20S subunit beta 1)
- RELB (RELB proto-oncogene, NF-kB subunit)
- RHOBTB3 (Rho related BTB domain containing 3)
- RIN3 (Ras and Rab interactor 3)
- RNF19B (ring finger protein 19B)
- RPL10L (ribosomal protein L10 like)
- SCN10A (sodium voltage-gated channel alpha subunit 10)
- SENP6 (SUMO specific peptidase 6)
- SERPINB5 (serpin family B member 5)
- SERPINF1 (serpin family F member 1)
- SESN1 (sestrin 1)
- SFRP5 (secreted frizzled related protein 5)
- SLC39A9 (solute carrier family 39 member 9)
- SLC6A6 (solute carrier family 6 member 6)
- SMURF1 (SMAD specific E3 ubiquitin protein ligase 1)
- SRCAP (Snf2 related CREBBP activator protein)
- SSX1 (SSX family member 1)
- STAB2 (stabilin 2)
- SVIL (supervillin)
- TCF25 (TCF25 ribosome quality control complex subunit)
- TJAP1 (tight junction associated protein 1)
- TLX2 (T cell leukemia homeobox 2)
- TNFRSF10B (TNF receptor superfamily member 10b)
- TRPC7 (transient receptor potential cation channel subfamily C member 7)
- TSHR (thyroid stimulating hormone receptor)
- URB1 (URB1 ribosome biogenesis factor)
- USP22 (ubiquitin specific peptidase 22)
- WIPF1 (WAS/WASL interacting protein family member 1)
- ZMAT3 (zinc finger matrin-type 3)
- ZMYM5 (zinc finger MYM-type containing 5)
- ZNF440 (zinc finger protein 440)
- ZNF695 (zinc finger protein 695)
- ZNF750 (zinc finger protein 750)

Decreased expression (98):
ACTMAP, AGO2, ANKRD10, ARNT2, ASPSCR1, BANP, BLM, BRIP1, C2CD2, CASP8AP2, CBFA2T3, CCNE2, CEBPA, CHST12, CHST15, CSTF3, DENND4B, DHX32, DHX57, DIP2C, DOLK, DSN1, E2F8, EFNA4, EGR3,
ESPL1, FAM86B1, FASTKD1, FZD3, GPR19, HECTD4, IRF2, KATNIP, KCTD20, KHNYN, KIAA0513, KIF14, KMT5B, KRCC1, LOC100287590, LZTR1, MAMLD1, MAP3K5, MAVS, MCM3AP-AS1, MEN1, METTL1, METTL4, MKNK1, MOCS3,
MORC2, MRM1, MTCL1, MTRF1, NBEA, NDST2, NR1H3, NXN, PKD2, PLEKHA5, PMS1, POLA2, PPP1R10, PPP1R13L, PRR3, PTCD2, PUS7L, RBL1, RIOX1, RNF31, S100PBP, SETX, SLC25A12, SLC2A10, SMARCAL1,
SMUG1, SOBP, STARD13, SUOX, TACC2, TBC1D31, TDRD7, TPTE, TRAPPC12, TRMT1L, TUBD1, TUT7, VANGL1, XRCC3, ZBED8, ZC3H4, ZCCHC2, ZHX2, ZIC1, ZNF189, ZNF232, ZSCAN16, ZXDC

Set: 0179445-0000-4755
